Organism: Homo sapiens
Source: Enrichr library RNAseq Automatic GEO Signatures Human
Set type: genes differentially expressed between conditions of a GEO RNA-seq study

Up-regulated or higher (250):
IRF1, CEACAM1, TLR6, MSRB1, KCNJ2, YIPF1, LY96, CR1, GNG5, NFAM1, IGSF6, IL10RB, CSF2RA, UBE2J1, KCNJ15, FCGR1BP, GALNT3, TMEM121B, HCK, MXD1, TNFRSF1A, FAM47E-STBD1, PTPRJ, TAS2R40, DISC1,
CYTH4, PHTF1, TGFA, FCGR1CP, GNG10, RBM47, DTX3L, UBN1, RAB24, PPP1R3D, INTS3, HRH2, MAPK14, BCL10, C1RL, CD53, BEST1, MARCKS, RTN4, IFNAR2, F2RL1, C3orf62, IFNAR1, TMEM43, FAM8A1,
RAB5IF, SEPTIN14, S100A9, FUT7, BTBD19, MTF1, PROK2, ADAR, TLR5, PGS1, ARL11, CASP4, RALGAPA2, HSPA1A, KIAA0040, KLF6, ST20, MCTP2, ANXA3, SIPA1L1, LRG1, KLHL2, FAM157A, MAP3K5, HCAR2,
EGLN1, NAB1, SP110, SERPINA1, ALDH1A2, CYB5R4, SORT1, SLC22A15, ZNF438, PLSCR1, SIPA1L2, XPO6, WSB2, MGAM2, SCN9A, RTEL1P1, MSL1, GCNT7, CSF3R, LILRA6, PDCD1LG2, NMI, IFNGR2, STAT5B, MGAM,
ALPK1, KREMEN1, FCGR2A, ETV6, GPR141, CSNK1A1L, TRIM21, STAT3, SORL1, SHOC1, TRAFD1, ARHGAP26, FCGR1A, DNAH17, PPL, MLKL, RP11-288H12.3, NCF4, ITGAM, PARP9, LPCAT2, COP1, CD59, TMEM185B, CD274,
PRRG4, IL17RA, PLEK, LYRM1, DNAJC25-GNG10, GYG1, CEACAM3, DHRS13, GPAT3, LTBR, NT5C2, RP11-456P18.2, ROPN1L, S100A8, S100A12, RIPOR2, ETS2, SLC25A44, PSTPIP2, THOC5, APBB1IP, FAS, MCEMP1, MSL3, FLOT1,
TRIM22, FPR2, VPS9D1, B4GALT5, QPCT, GK, LACTB, TDP2, TNFRSF10C, CARD6, MTCO3P23, PPP1R3B, TECPR2, LITAF, PHF21A, RAF1, ERLIN1, N4BP1, RP11-814E24.3, DDX10P1, LMNB1, FFAR2, BCL6, CDS2, CASP5,
STX3, ALPL, AC138035.3, RNF24, IFITM2, APOL2, RNF185, NIBAN1, LAT2, GCA, RAB33B, SOD2, LIMK2, TDRD7, PLEKHF2, CNBD1, CACNA1E, DIP2B, EIF4E3, RP11-211G3.2, RP11-484L7.2, MXD3, NLRC4, PLXNC1, ACSL1,
KIAA0825, SELL, NSUN7, APOL1, MCL1, CFLAR, DYSF, DIPK2B, RNF149, WDFY3, KPNB1, MANSC1, IGF2R, ATP6V1C1, MTX1, SECTM1, DOCK4, HDAC4, RALB, NAIP, ZNF230, KIF1B, ZFP36L1, ADM, TSHZ3,
LRRC4, ZDHHC18, GAB2, IFI16, TIFA, TRIM25, ACOX1, AKIRIN2, PIK3AP1, LYN, NABP1, CSF2RB, GTF2IP20, SERPINB1, BAZ1A, FLOT2, MEFV, CYRIB, SBNO2, FNDC3B, HCAR3, LRRK2, SLC26A8, AP5B1, RP1-179N16.3

Down-regulated or lower (250):
NSD2, ELAPOR2, TARBP1, TRAV8-2, SLC2A4RG, PGAP3, FAHD2A, FNBP4, AUH, PHF19, PBXIP1, IFT172, RPL36, CIMAP1A, PITPNM2, ACBD4, MST1, CD3E, HACL2, LMF1, PEBP1, TMEM42, OCIAD2, GNL1, CLIC5,
TOP6BL, MORC2, SMAD3, TSPYL2, CRTAP, SOX12, ZNF76, ZDHHC8, ZKSCAN2, ZNF689, RPL3, CD28, CD27, SORBS3, MPI, CYSLTR2, THAP7, CPSF4, CLYBL, AGAP9, GPSM1, POU6F1, EPS8L2, CEP85, DNMT1,
PLCD1, INPP5B, ZNF778, ADA2, LY9, PCBP4, PLEKHB1, NAT9, TRAF1, WHAMM, NCKIPSD, DGCR6, NEFL, UBASH3A, PHACTR4, SEC14L2, FAM110C, POMT1, APEX1, IPO9, CRY1, ESYT1, DCTD, SNHG32, TMPRSS13,
NFATC3, RRN3P2, TENT4A, CCNE1, PEX10, C19orf53, AGBL2, CDR2, KIF22, FLT3LG, SUSD3, TJP3, EXOSC10, HAPLN3, ZNF512B, LRRC56, TMEM86A, ENTPD6, ADGRE4P, OVGP1, ATG16L1, MEI1, RIOX1, LRATD2, ANKRD27,
ALS2CL, HPS4, AC138969.4, PI16, CD4, CCDC57, HLA-DMB, RPL13A, LBHD1, HID1, RP5-1022E24.6, LSR, MRM3, LETMD1, RNF214, NSMCE3, CASK, HABP4, RCCD1, MARCHF9, DBP, ATXN7L1, DDB2, TNFRSF25, P2RY10,
TNK1, CNPY4, TESPA1, NMRAL1, QARS, AGAP4, GATA3, NUMA1, TSPAN18, COQ8A, RPL4, MTA3, LRIG1, ABTB3, SPOCK2, KCTD7, SEMA4G, RPS14, XKR6, GPA33, TRIM3, OXA1L, ZNF792, MAGEE1, ACCS,
EPHA4, ZNF815P, PRR29, DNHD1, TUBGCP4, USP36, GUSBP1, SLC37A4, MADD, STAG3L1, IL23A, SNX29, PDE8A, PCYOX1L, COQ10A, KLHL3, THRA, CACNA1I, ABHD14B, WNT7A, DENND6B, AGBL5, ZMYM3, CEP131, PRPF40B,
TEF, MTR, MFGE8, MKS1, IGFBP4, PAQR7, HIBADH, NCAPD3, ZNF517, HPCAL4, FAAH2, EEF2, EXD3, TMEM18, GALT, TASP1, SV2A, RPL23A, IL11RA, CCR4, TUBG2, CHCHD6, MAL, LDLRAP1, THEM4,
ZNF618, RP11-564A8.8, EPHX1, EIF2B5, POLR3E, LZTS2, CTLA4, MCM7, ZBTB46, PABPC4, CD5, ACTR1B, MIF4GD, S1PR1, SPNS3, EIF3F, IFT140, ULK3, RPS2, ACE, ZSCAN31, KANSL3, FBF1, AXIN2, RACK1,
SEMA4C, ANGEL1, AQP3, TRBV5-1, PASK, GOLGA8B, GAPDHS, CDAN1, UBE2G2, DEFA1, SMG6, PNPLA7, RP11-1415C14.3, SLC9B2, DGKA, TPCN1, SNED1, CTSF, ZXDA, TARS3, MCCC1, NR1D1, SLAMF1, CNTROB, PABPC1

Gene list: Transcriptomic-Based Adverse Lymphatic Filariasis GSE110146 1
Study: GSE110146
